carboplatin DB00958 human GSE49577 sample 3178
Homo sapiens, Enrichr library Drug Perturbations from GEO

Study: GSE49577
Set type: genes differentially expressed after treatment with a drug or compound
Resource: http://www.ncbi.nlm.nih.gov/geo/

Up-regulated or higher (305):
A2M, ABCA1, ABCB10, ABCE1, ACOX2, ADCY3, ADISSP, AGR2, AK1, AKR1B10, ALDH1B1, ANPEP, ANXA4, AQP2, AQP9, ARL14, ARL6IP1, ARMC6, ASPM, ASRGL1, ATAD3C, ATF5, ATP10B, ATP6V0A2, AUNIP,
BIRC3, BRCA1, BUB1, C1GALT1, C6, CA13, CA2, CA8, CAND2, CAPN13, CASP1, CBX6, CCDC106, CCDC34, CCDC85A, CCHCR1, CCL20, CCNB1, CCNB2, CD44, CDC45, CDC7, CDH11, CDH20, CDK1,
CDT1, CEACAM7, CENPF, CENPK, CENPV, CFB, CHAF1A, CHAF1B, CHGA, CHST12, CHST4, CKAP2L, CLDN18, COX7B2, COXFA4L3, CPD, CPS1-IT1, CTPS1, CTSV, CXCL1, CXCL10, CXCL11, CXCL2, CXCL5, CXCL6,
CYP1B1, CYP2S1, DDC, DEFB4A, DEPDC1B, DEPTOR, DIS3L, DLAT, DSCC1, E2F2, ECT2, EDAR, EGOT, EIF3A, ELAPOR1, EPB41L2, FADS1, FAM3D, FAT2, FBXO5, FCER1A, FCGBP, FERMT2, FLG, FLNC,
FOXD1, FOXD2-AS1, FRMPD3, GATM, GBP1, GCNT3, GDF15, GFOD1, GGCT, GLRX, GON7, GPD1L, H1-2, H3C8, HERC5, HERC6, HLA-DMA, HLA-DMB, HLA-DPA1, HMGCS2, HMMR, HNRNPF, HS2ST1, HYLS1, ICAM1,
IFI16, IFNB1, IL4R, IL6, IMPA2, INHBE, IQGAP2, IRAK3, IRF1, IRX3, ISG20L2, JAK2, JPH1, KCNJ13, KCNT1, KIF14, KIF15, KLF2, KLF4, KYNU, LAMP3, LANCL1, LAP3, LCN2, LDHB,
LGALS2, LIPE-AS1, LIPG, LMO4, LOC285422, LRP11, LRP8, LRRC75A, LSM5, LUC7L2, LYAR, LYSMD2, MAD2L1, MAOA, MCUB, MELK, MESP1, MIR1282, MIR574, MIS18A, MMP10, MSH6, MSMB, MSTO1, MTHFD2,
MYB, MYBBP1A, MYC, NABP1, NADK2, NCAPG, NCBP1, NCS1, NDP, NEFH, NFKBIZ, NIBAN1, NOC3L, NRIP1, NSMCE4A, NT5C3A, NUMBL, NXT2, OBP2A, OBP2B, P2RY11, PACSIN1, PAEP, PAGE4, PAIP2B,
PARM1, PARP10, PBK, PDE12, PDGFRL, PDXDC1, PDZK1IP1, PEX5, PI3, PIGR, PLAT, PLK1, POGLUT3, POLA2, POLQ, PPAT, PPP1R14D, PROM1, PRPS1, PRRX2, PRSS1, PRSS23, PRSS45P, PRTFDC1, PSAT1,
PTTG3P, PUS7, RASD1, RASGRP1, RBPMS2, RDH10, REG4, RHOU, RIGI, RNU4-2, RRM2, RRP15, RRS1, RSAD2, RUMY4, S100A7, S100A8, S100A9, S100P, SAA1, SAA2, SAPCD2, SEMA3A, SERPINA5, SERPINB7,
SERPINE2, SHFL, SLC12A2, SLC15A3, SLC18B1, SLC19A3, SLC1A4, SLC27A2, SLC2A6, SLC3A1, SLC4A7, SLC5A1, SLC6A14, SLFN11, SNF8, SNORD30, SNTB1, SOD2, SOSTDC1, SPARC, SPC24, SPP1, SRD5A3, SRPK1, ST6GALNAC1,
STIL, STMN3, SYBU, TAP1, TENT5C, TFF1, TFF3, TFRC, THY1, TIMM8B, TIPARP, TMEM62, TMPRSS2, TNFSF10, TNFSF13B, TOR4A, TRIM31, TRIP13, TRNP1, TSEN2, TTK, TYMSOS, UNC5CL, USH1G, VNN1,
VNN2, VSIG1, XAF1, XPO5, ZC3H12C

Down-regulated or lower (295):
RAB15, TMC4, GSN, BAIAP2L1, ANGPTL4, HSPA6, SCX, GABRE, AQP5, CNOT12, TMEM94, PFKFB4, SMYD5, MIR24-1, CDH3, ZNF532, MYL9, GRB7, ALDH3A1, LOC283070, EEF1G, GTPBP2, PTK7, LOC100132111, CAPNS1,
IRS2, ENO2, KRT7, COL27A1, TTC14, LGALS16, CA12, NBPF9, JUN, CALCOCO1, LGALS9, COL7A1, TGFBI, THBS1, LGALS7B, DDIT4, KLK6, KHDC1L, ITGB6, PNMT, DNAJC15, OAZ2, PCP4, AP2M1, POLR1D,
CSRP1, LIMCH1, GPX4, PTGR1, ZNF337, SAMD10, LEMD1, PCGF2, MIR221, CTF1, SNORD74, SKAP2, TRIM51, WNT7A, EEF1A2, CAMK2N1, HSPA1B, PMEPA1, RNF24, RALY, CD151, KRT13, PPP1R13L, SLC2A1, NAGA,
OR7E156P, ADM, TRIM43B, ZNF609, TRIM48, CACNB3, TESC, ZNF514, MED25, GJC2, STK38, MUC16, PLAAT3, AHNAK, NAGK, PLAG1, ZNF664, TUBB2B, ATP6V1B1, CCDC9B, SERTAD4, ELF3, PRSS16, RNF43, MRAS,
CEMIP, VPS37D, RNASET2, FSCN1, CDX2, TAGLN, MROH7, SOX12, CYP27A1, TMEM44, CRIP2, TRIM49, MSLN, MAGED2, PPP2R5B, EMP1, SGCE, ZNF641, RELA, SLC3A2, SGPL1, MBOAT7, TTYH3, GAPDH, ITGB4,
TBC1D23, PIAS3, CXXC4, MIR21, TRIM49D2, CFDP1, SLC9D1, COXFA4L2, KLHL24, FOXC1, DEPP1, CRYAB, PDXK, H19, WNT10A, FSTL3, ZMYM2, ZSCAN4, MBNL2, SOX4, EDN1, MT1F, NBAS, PCDHGA12, MYL1,
JUP, CFAP410, BRI3, MAB21L4, TSPYL4, RGCC, STXBP2, SPACDR, CRIPAK, ZNF211, MPV17, PCCA, PFKFB3, PPFIA4, DOK4, GOLGA8A, OSBP2, RBP1, TCIM, VASN, SLC46A3, MEX3B, MYDGF, ST6GALNAC2, S100A4,
SPACA6, NYNRIN, GATAD1, CTDSP2, MTIF3, APH1A, TDRD5, MIR181A2HG, ULK1, TMEM47, GPRC5A, LYPD3, FLNB, STRA6, BTD, TIMP2, TECR, CCNDBP1, DLGAP1-AS1, PPP1R1B, PINK1, CD99, BHLHE40, NEDD9, COL18A1,
PDLIM1, CYCSP52, CDH1, CPE, SYT17, MATN2, ARPC1B, RGL2, LASP1NB, TICAM2, TRIB2, ZNF300, ANXA9, BBX, WASF2, NUMA1, YPEL1, CTSZ, DDX41, NARF, TSPAN7, FZD2, ANKRD37, NDRG1, CALHM3,
PKM, LAX1, MMP7, PTGES, NFIX, SLCO2B1, CLEC11A, ITGA2, PHLDA3, RPL23, SFTA2, CLIC3, CEP164, PTDSS2, SEC14L2, EPOR, LGALS7, SST, KRT17, DPYSL3, TRIM49C, SH3BP5L, VEGFA, FSTL1, ZSCAN9,
MT1X, CA9, DHRS3, PLOD2, CRTAC1, FRMD6, IGFBP3, BEST4, POLM, TRIM49D1, CREB3L4, TRIM29, NOTCH3, PALM3, CCDC190, WNT11, SERPINF2, CDK6, AHNAK2, MBD3L5, TP53INP1, OLFML2A, TBC1D19, LAMC2, CST6,
CXXC5, TM9SF2, SNORA68, TMEM184A, CCDC191, ATP2A1, PGM1, FTL, NAV1, ARPC3, DDIT3, PRKCA, KLK10, TLE2, PLAU, PLXNB3, ID2, TRIM28, LAMTOR4, VANGL2
